# Labetalol-2500 mg/kg in Water-Rat-Heart-1d

Organism: Rattus norvegicus
Source: Enrichr library DrugMatrix
Set type: genes differentially expressed in rat or human cells and tissues after a compound
Resource: https://ntp.niehs.nih.gov/drugmatrix/

Up-regulated or higher (295):
Abhd8, Acadl, Acat1, Acta1, Actl6a, Actn2, Adora3, Akr1c14, Akt1, Alas1, Alas2, Ankrd10, Ankrd13c, Anp32a, Anxa1, Arhgef3, Arl6ip5, Atf3, Atp5mc3, Atp5mf, Atp5pb, Atp5po, Babam2, Bag3, Bola1,
Bpgm, Bpnt1, Bri3, Brox, Bzw2, C7h8orf82, Capn15, Casq1, Casq2, Cav1, Ccdc141, Ccn2, Ccng1, Cd36, Cd63, Cdc50a, Cdipt, Cdk1, Cfap20, Cfl1, Chchd3, Churc1, Ciao2b, Clk4, Clns1a,
Cmc1, Cnn3, Col6a3, Cops4, Coq3, Cox14, Cox18, Cox5a, Cpt1b, Cryab, Cs, Csrp3, Ctsf, Cycs, Ddx50, Dennd5a, Dhrs7c, Diaph1, Dlat, Dnajc15, Dnlz, Dnpep, Dsp, Dstn, Dusp11,
Dync1i2, Dync1li2, Echdc2, Eif2b4, Eif5, Ergic1, Fahd2a, Fcgrt, Fgf9, Fkbp1a, Gclm, Gdi2, Ghdc, Glod5, Glul, Gnb1, Gpihbp1, Grpel1, Gsta2, Gstp1, Gtf2h5, Hadh, Hadhb, Herpud1, HIAT1,
Hnrnpk, Hnrnpm, Hprt1, Hrg, Hspa8, Hspe1, Inhbe, Irak1, Irf2bpl, Isca1, Itgb1bp2, Itpa, Ivns1abp, Jtb, Kdelr1, Kdelr2, Khdc4, Klc1, Klhl41, Laptm4b, Ldb3, Ldhal1, Lmcd1, Lmod2, LOC100125365,
LOC120102456, LOC685548, LOC690109, Ltap1, Luc7l2, Mat2b, Memo1, Mfap5, Mfn2, Mgp, Mmp2, Mpst, Mrpl11, Mrpl15, Mrpl28, Mrpl43, Mrps16, Mrps23, Mrps30, Mrps33, Mrps5, Mrps7, Msl3, Mtus1, Mxd4,
Myh9, Myl3, Ndufa5, Ndufb11, Ndufb7, Ndufb8, Nek7, Nexn, Nfe2l2, Nfib, Nlgn2, Nme2, Nnt, Nomo1, Npc2, Nrep, Nudt7, Obscn, Ola1, Park7, Pcca, Pccb, Pcolce, Pdp1, Pecr,
Penk, Perp, Pfdn5, Pmp22, Pmpca, Polr2f, Pon2, Pop5, Popdc2, Postn, Ppfibp1, Ppp1cb, Ppp2ca, Prph, Psma5, Psmb4, Psmc1, Ptcd3, Rab11a, Rack1, Rapgef5, Rbbp7, Rbis, Rcn3, Retreg1,
RGD1561181, RGD1564906, Rnase4, Rnasek, Rnpep, Rpl10, Rpl12, Rpl23, Rpl32, Rpl39, Rps11, Rps15, Rps17, Rps19, Rps20, Rps6, Rpsa, Rsl1d1, Rsrc2, Rtn1, S100a13, S100a16, Scn4a, Scn7a, Sdcbp,
Sdf4, Sdhd, Sec11a, Selenof, Selenoh, Selenow, Sesn1, Shmt2, Slain2, Slc4a1ap, Sln, Snrnp27, Snrpel1, Son, Sorbs1, Sox18, Sparc, Sparcl1, Spink8, Stard7, Stn1, Sub1, Tacr1, Tagln2, Tarbp2,
Tbca, Tceal9, Tcp1, Tfam, Tgoln2, Timm10, Timm13, Tmed7, Tmed9, Tmem11, Tmem223, Tmem50a, Tnfrsf12a, Tnni3, Tpd52l1, Tpm2, Trak1, Trappc13, Trex1, Trir, Tspan12, Txn1, Txndc12, Tyrobp, Uba2,
Ube2b, Ubr5, Ugp2, Uqcc2, Uqcrc2, Uqcrh, Use1, Vdac2, Vdac3, Vegfa, Vim, Vps51, Wdr13, Wsb2, Xirp1, Ybx3, Ywhah, Zdhhc16, Zfp36l1, Zfp36l2

Down-regulated or lower (305):
Abca1 Acadm Acly Acsl1 Acta2 Adam15 Adamtsl4 Adprhl1 Adprs Adra1b Agl Aifm1 Akr1a1 Aldh6a1 Amfr Anapc11 Anapc5 Ankmy2 Araf Arhgef7 Arl1 Atp1b1 Atp5f1a Atp5f1c Atp5f1d
Atp5mc1 Atp5mc2 Atp6v1c1 Bach1 Banf1 Bmal1 Bola3 Brd2 Bsg C1qbp C20h6orf136 Ca14 Calm3 Cavin1 Cavin3 Ccdc47 Ccnd2 Cd1d1 Cd74 Cdc42 Cdk19 Chpt1 Ciapin1 Cidea Cisd1
Ckm Clcn1 Clic2 Clpx Clu Coa5 Col4a1 Col5a1 Cops9 Coq10a Coq7 Cox10 Cox17 Cox6a2 Cox7a2l Cox8b Cpne3 Crat Csde1 Ctdsp1 Cul3 Cxxc5 Daam1 Dcn Ddit4l
Dram2 Dusp7 Echs1 Eci3 Eef1b2 Eef1g Efr3a Egln3 Ehd4 Eif2s1 Etfb Fam111a Fam120a Fh Fhl1 Fhl2 Fitm2 Fth1 G0s2 Galnt2 Gatad2b Gja1 Gnat3 Gpc1 Gpsm1
Gpx3 Grn Guk1 Habp4 Hand1 Hbs1l Hcfc1r1 Hhatl Higd2a Hipk1 Hipk2 Hmga2 Hrc Hspb6 Ibsp Idi1 Immt Iqsec2 Isg20l1 Isoc2b Jup Kansl2 Kansl3 Kcnk3 Kcnt1
Kgd4 Khk Kmt2b Lamtor1 Larp4b Ldha Ldhb Lix1l Lman1 LOC312678 Ltbp4 Lynx1 Maf1 Mag Map2k1 Map2k5 Mbd3 Mdh2 Mef2a Mfge8 Micos10 Mlip Mpp1 Mrfap1 Mrpl10
Mrpl17 Mrpl42 Mrpl45 Mrps14 Mrps18b Mrps25 Mrps9 Msrb1 Mvk Myadm Mylk3 Nap1l4 Napa Ndufa10l1 Ndufa3 Ndufaf8 Ndufb10 Ndufb5 Ndufs7 Ndufv2 Ngdn Nipsnap1 Npm1 Ntm Nudt3
Nudt4 Oxa1l Pabir1 Pacsin2 Pacsin3 Pcsk6 Pcsk7 Pdk1 Pebp1 Pfdn1 Pgam1 Pgap6 Pgk1 Phldb1 Phospho1 Pkdcc Pkig Pklr Plaat3 Plbd1 Plec Pln Plod1 Plpp3 Pmvk
Pnpla2 Pnpt1 Podxl Ppa1 Ppp1r14c Ppp1r18 Ppp1r3c Ppp2r1b Prdx2 Prpsap2 Psmd11 Psmd3 Pth2r Ptpa Ptpn11 Pts Puf60 Qki Rab11b Rab3a Raly Rarres2 Rasl10b Rbpms2 Rd3l
Rere Retsat Rhot1 Rnf10 Rnf114 Rpl6 Rps3a Rrad Rraga RT1-Da Rtl8a Sae1 Samm50 Scoc Sctr Sdhb Sert1 Sf3b2 Sgcb Sirt5 Slc12a7 Slc25a3 Slc25a4 Slc35f5 Slc48a1
Slc6a18 Slpi Smad5 Sms Smtn Snw1 Srsf5 St3gal6 Stmp1 Suclg1 Dst Swi5 Tagln Taldo1 Thada Tigar Timm17a Timm21 Tle5 Tmed4 Tmem134 Tmem147 Tmem14c Tmem38a Tmem50b
Tnni3k Tns1 Tob2 Tomm22 Tpm1 Tpm4 Tpt1 Trap1 Trim28 Trim63 Trnt1 Tsc22d1 Tsc22d4 Tspan3 Tubb4b Txlnb Txnip Ucp2 Ufl1 Uncx Usp2 Usp5 Vegfb Wbp2 Wdr83os
Ybx1 Ywhag Zdhhc4 Zeb1 Zfand6
